Organism: Homo sapiens
Source: Enrichr library LINCS L1000 Chem Pert
Set type: genes differentially expressed after treatment with a drug or compound
Resource: https://clue.io/

Up-regulated or higher (57):
- ABI2 (abl interactor 2)
- AKAP8 (A-kinase anchoring protein 8)
- APMAP (adipocyte plasma membrane associated protein)
- ARSD (arylsulfatase D)
- BCAR3 (BCAR3 adaptor protein, NSP family member)
- BRD3OS (BRD3 opposite strand)
- CEP76 (centrosomal protein 76)
- CLEC1B (C-type lectin domain family 1 member B)
- CPD (carboxypeptidase D)
- CTSE (cathepsin E)
- DTNA (dystrobrevin alpha)
- DYNLT3 (dynein light chain Tctex-type 3)
- FAM234B (family with sequence similarity 234 member B)
- FGFR4 (fibroblast growth factor receptor 4)
- GNA15 (G protein subunit alpha 15)
- HAVCR1 (hepatitis A virus cellular receptor 1)
- HIP1R (huntingtin interacting protein 1 related)
- HLA-DRA (major histocompatibility complex, class II, DR alpha)
- HTR5A (5-hydroxytryptamine receptor 5A)
- IL27RA (interleukin 27 receptor subunit alpha)
- IQSEC3 (IQ motif and Sec7 domain ArfGEF 3)
- ITGA2 (integrin subunit alpha 2)
- ITGB1BP1 (integrin subunit beta 1 binding protein 1)
- KCNJ5 (potassium inwardly rectifying channel subfamily J member 5)
- KCNK15 (potassium two pore domain channel subfamily K member 15)
- KDM3A (lysine demethylase 3A)
- KLHL9 (kelch like family member 9)
- KPNB1 (karyopherin subunit beta 1)
- LOX (lysyl oxidase)
- MACO1 (macoilin 1)
- MARCHF1 (membrane associated ring-CH-type finger 1)
- MARS1 (methionyl-tRNA synthetase 1)
- MIS18A (MIS18 kinetochore protein A)
- MTHFD2 (methylenetetrahydrofolate dehydrogenase (NADP+ dependent) 2, methenyltetrahydrofolate cyclohydrolase)
- NR0B1 (nuclear receptor subfamily 0 group B member 1)
- NR0B2 (nuclear receptor subfamily 0 group B member 2)
- NRIP3 (nuclear receptor interacting protein 3)
- NRP2 (neuropilin 2)
- NUDT18 (nudix hydrolase 18)
- OR10J1 (olfactory receptor family 10 subfamily J member 1)
- PATJ (PATJ crumbs cell polarity complex component)
- PDK3 (pyruvate dehydrogenase kinase 3)
- PRPF18 (pre-mRNA processing factor 18)
- PTPN21 (protein tyrosine phosphatase non-receptor type 21)
- SIGLEC8 (sialic acid binding Ig like lectin 8)
- SMC3 (structural maintenance of chromosomes 3)
- SPICE1 (spindle and centriole associated protein 1)
- TALDO1 (transaldolase 1)
- TANC2 (tetratricopeptide repeat, ankyrin repeat and coiled-coil containing 2)
- TCF21 (transcription factor 21)
- TM4SF1 (transmembrane 4 L six family member 1)
- TM6SF1 (transmembrane 6 superfamily member 1)
- TOX4 (TOX high mobility group box family member 4)
- TRAM2 (translocation associated membrane protein 2)
- UBR7 (ubiquitin protein ligase E3 component n-recognin 7)
- ZNF10 (zinc finger protein 10)
- ZNF365 (zinc finger protein 365)

Down-regulated or lower (53):
- PVRIG (PVR related immunoglobulin domain containing)
- ANKRD10 (ankyrin repeat domain 10)
- AP4E1 (adaptor related protein complex 4 subunit epsilon 1)
- ACTL7B (actin like 7B)
- CPS1-IT1 (CPS1 intronic transcript 1)
- PLXND1 (plexin D1)
- CREB1 (cAMP responsive element binding protein 1)
- ASH1L (ASH1 like histone lysine methyltransferase)
- CHRNB1 (cholinergic receptor nicotinic beta 1 subunit)
- ATP2A3 (ATPase sarcoplasmic/endoplasmic reticulum Ca2+ transporting 3)
- CNTNAP1 (contactin associated protein 1)
- BLVRB (biliverdin reductase B)
- DNAJC16 (DnaJ heat shock protein family (Hsp40) member C16)
- COL8A1 (collagen type VIII alpha 1 chain)
- ASMT (acetylserotonin O-methyltransferase)
- ABCC3 (ATP binding cassette subfamily C member 3)
- RBM48 (RNA binding motif protein 48)
- EGLN2 (egl-9 family hypoxia inducible factor 2)
- BRCA2 (BRCA2 DNA repair associated)
- HHEX (hematopoietically expressed homeobox)
- FXR1 (FMR1 autosomal homolog 1)
- IKBKB (inhibitor of nuclear factor kappa B kinase subunit beta)
- CACYBP (calcyclin binding protein)
- JPT2 (Jupiter microtubule associated homolog 2)
- ATAD2 (ATPase family AAA domain containing 2)
- DHRS2 (dehydrogenase/reductase 2)
- HLTF (helicase like transcription factor)
- PPP2R3C (protein phosphatase 2 regulatory subunit B''gamma)
- APOC4 (apolipoprotein C4)
- ATXN7L1 (ataxin 7 like 1)
- ARHGAP25 (Rho GTPase activating protein 25)
- HIRA (histone cell cycle regulator)
- ARPC4 (actin related protein 2/3 complex subunit 4)
- SPEN (spen family transcriptional repressor)
- NALF2 (NALCN channel auxiliary factor 2)
- AKT3 (AKT serine/threonine kinase 3)
- ASGR2 (asialoglycoprotein receptor 2)
- KYAT3 (kynurenine aminotransferase 3)
- CPNE3 (copine 3)
- G3BP2 (G3BP stress granule assembly factor 2)
- DYNLL1 (dynein light chain LC8-type 1)
- HLF (HLF transcription factor, PAR bZIP family member)
- CACNG5 (calcium voltage-gated channel auxiliary subunit gamma 5)
- DNAJC4 (DnaJ heat shock protein family (Hsp40) member C4)
- CMPK1 (cytidine/uridine monophosphate kinase 1)
- MMP2 (matrix metallopeptidase 2)
- ATF4 (activating transcription factor 4)
- ACYP2 (acylphosphatase 2)
- CACNB1 (calcium voltage-gated channel auxiliary subunit beta 1)
- RAP1GAP (RAP1 GTPase activating protein)
- H2BC12L (H2B clustered histone 12 like)
- RAB27A (RAB27A, member RAS oncogene family)
- EPB41L2 (erythrocyte membrane protein band 4.1 like 2)

Gene list: CPC009 HEPG2 6H-citalopram hydrobromide-10.0
